Organism: Homo sapiens
Source: Enrichr library LINCS L1000 Chem Pert
Set type: genes differentially expressed after treatment with a drug or compound
Resource: https://clue.io/

Up-regulated or higher (69):
- CALY (calcyon neuron specific vesicular protein)
- C5 (complement C5)
- IPO9 (importin 9)
- ATXN10 (ataxin 10)
- GOLGA2 (golgin A2)
- DLEC1 (DLEC1 cilia and flagella associated protein)
- MNAT1 (MNAT1 component of CDK activating kinase)
- CACNG5 (calcium voltage-gated channel auxiliary subunit gamma 5)
- NOS3 (nitric oxide synthase 3)
- DSG2 (desmoglein 2)
- HSD17B11 (hydroxysteroid 17-beta dehydrogenase 11)
- RFX1 (regulatory factor X1)
- GLP2R (glucagon like peptide 2 receptor)
- VPS26C (VPS26 endosomal protein sorting factor C)
- CR2 (complement C3d receptor 2)
- GABRB3 (gamma-aminobutyric acid type A receptor subunit beta3)
- CALU (calumenin)
- TBC1D1 (TBC1 domain family member 1)
- AQP1 (aquaporin 1 (Colton blood group))
- ADH5 (alcohol dehydrogenase 5 (class III), chi polypeptide)
- CACNA1I (calcium voltage-gated channel subunit alpha1 I)
- CCL25 (C-C motif chemokine ligand 25)
- IL27RA (interleukin 27 receptor subunit alpha)
- UBQLN2 (ubiquilin 2)
- ATP2B1 (ATPase plasma membrane Ca2+ transporting 1)
- FZD3 (frizzled class receptor 3)
- RAD50 (RAD50 double strand break repair protein)
- CACNG4 (calcium voltage-gated channel auxiliary subunit gamma 4)
- FAM149B1 (family with sequence similarity 149 member B1)
- PHKB (phosphorylase kinase regulatory subunit beta)
- TRIM13 (tripartite motif containing 13)
- CARMIL1 (capping protein regulator and myosin 1 linker 1)
- EN1 (engrailed homeobox 1)
- FAIM (Fas apoptotic inhibitory molecule)
- FBXL12 (F-box and leucine rich repeat protein 12)
- ARHGAP28 (Rho GTPase activating protein 28)
- EPHA3 (EPH receptor A3)
- ESR1 (estrogen receptor 1)
- PIGH (phosphatidylinositol glycan anchor biosynthesis class H)
- PTK2B (protein tyrosine kinase 2 beta)
- APOE (apolipoprotein E)
- ARHGAP22 (Rho GTPase activating protein 22)
- ARID5B (AT-rich interaction domain 5B)
- AK2 (adenylate kinase 2)
- CCR9 (C-C motif chemokine receptor 9)
- APEH (acylaminoacyl-peptide hydrolase)
- HNF4G (hepatocyte nuclear factor 4 gamma)
- PAX4 (paired box 4)
- ATP1A1 (ATPase Na+/K+ transporting subunit alpha 1)
- PLXDC1 (plexin domain containing 1)
- BATF (basic leucine zipper ATF-like transcription factor)
- ODAD2 (outer dynein arm docking complex subunit 2)
- PLSCR2 (phospholipid scramblase 2)
- PLCE1 (phospholipase C epsilon 1)
- H4C4 (H4 clustered histone 4)
- EMC7 (ER membrane protein complex subunit 7)
- FOXC2 (forkhead box C2)
- JPT2 (Jupiter microtubule associated homolog 2)
- EIF1AX (eukaryotic translation initiation factor 1A X-linked)
- ADAMTS7 (ADAM metallopeptidase with thrombospondin type 1 motif 7)
- TCP10L3 (t-complex 10 like 3 (pseudogene))
- SMC1A (structural maintenance of chromosomes 1A)
- AURKA (aurora kinase A)
- AMDHD2 (amidohydrolase domain containing 2)
- NRG1 (neuregulin 1)
- ARHGAP35 (Rho GTPase activating protein 35)
- ARHGAP33 (Rho GTPase activating protein 33)
- NOTCH1 (notch receptor 1)
- EHD1 (EH domain containing 1)

Down-regulated or lower (30):
- ICAM1 (intercellular adhesion molecule 1)
- CNOT4 (CCR4-NOT transcription complex subunit 4)
- DUSP3 (dual specificity phosphatase 3)
- CASKIN2 (CASK interacting protein 2)
- BPIFA1 (BPI fold containing family A member 1)
- ZNF274 (zinc finger protein 274)
- LYRM1 (LYR motif containing 1)
- COX7A2L (cytochrome c oxidase subunit 7A2 like)
- CCZ1 (CCZ1 vacuolar protein trafficking and biogenesis associated)
- HROB (homologous recombination factor with OB-fold)
- OXCT1 (3-oxoacid CoA-transferase 1)
- CDKN2A (cyclin dependent kinase inhibitor 2A)
- PLPP3 (phospholipid phosphatase 3)
- RFX5 (regulatory factor X5)
- AIMP1 (aminoacyl tRNA synthetase complex interacting multifunctional protein 1)
- PSME2 (proteasome activator subunit 2)
- ETHE1 (ETHE1 persulfide dioxygenase)
- CAPN3 (calpain 3)
- CASP3 (caspase 3)
- SLC25A13 (solute carrier family 25 member 13)
- DBI (diazepam binding inhibitor, acyl-CoA binding protein)
- ARHGAP25 (Rho GTPase activating protein 25)
- COMT (catechol-O-methyltransferase)
- ATF6 (activating transcription factor 6)
- ATP5MG (ATP synthase membrane subunit g)
- EED (embryonic ectoderm development)
- COASY (Coenzyme A synthase)
- RPN1 (ribophorin I)
- RXYLT1 (ribitol xylosyltransferase 1)
- FUBP3 (far upstream element binding protein 3)

Set: CPD003 PC3 6H-thonzonium bromide-10.0
